Gene list: CPC014 HA1E 6H-genistein-10.0
Species: Homo sapiens
Database: Enrichr library LINCS L1000 Chem Pert
Set type: genes differentially expressed after treatment with a drug or compound
Resource: https://clue.io/

Up-regulated or higher (52):
IL15, BAHCC1, TIMELESS, CCDC81, TBP, DEFB1, CHN2, APC2, ARSL, IDH3G, THRA, ASPN, CALM1, GABBR2, ICAM2, BTBD3, BMAL1, CCNC, THG1L, ABHD6, FTH1P5, EIF1AX, CASKIN2, DLGAP4, CTAG2,
BNC2, CRYGB, ISL1, TADA3, CRYGA, DBP, AP3S2, ITGB3, HSPG2, EHMT1, ANK1, CRYGC, ACTR1A, GORASP2, CACYBP, ITCH, PRR14L, CCL5, RAB11FIP2, TAF6, KCNK15, EFCAB11, CD63, PGGT1B, ADM,
DICER1, GJB3

Down-regulated or lower (35):
- ATP2A3 (ATPase sarcoplasmic/endoplasmic reticulum Ca2+ transporting 3)
- BABAM2 (BRISC and BRCA1 A complex member 2)
- BICD1 (BICD cargo adaptor 1)
- CACYBP (calcyclin binding protein)
- CMPK1 (cytidine/uridine monophosphate kinase 1)
- CPNE3 (copine 3)
- DLEC1 (DLEC1 cilia and flagella associated protein)
- DNAJC28 (DnaJ heat shock protein family (Hsp40) member C28)
- DYNC1I1 (dynein cytoplasmic 1 intermediate chain 1)
- ERG (ETS transcription factor ERG)
- FLT1 (fms related receptor tyrosine kinase 1)
- GABRA6 (gamma-aminobutyric acid type A receptor subunit alpha6)
- GBX2 (gastrulation brain homeobox 2)
- GPATCH8 (G-patch domain containing 8)
- GRK6 (G protein-coupled receptor kinase 6)
- HTR5A (5-hydroxytryptamine receptor 5A)
- IGF2BP2 (insulin like growth factor 2 mRNA binding protein 2)
- IL13RA1 (interleukin 13 receptor subunit alpha 1)
- ILK (integrin linked kinase)
- IMPG1 (interphotoreceptor matrix proteoglycan 1)
- ITGA2B (integrin subunit alpha 2b)
- KNL1 (kinetochore scaffold 1)
- MACROH2A1 (macroH2A.1 histone)
- MLLT11 (MLLT11 transcription factor 7 cofactor)
- MLN (motilin)
- MYO1F (myosin IF)
- OR10J1 (olfactory receptor family 10 subfamily J member 1)
- RRP1B (ribosomal RNA processing 1B)
- TGFB2 (transforming growth factor beta 2)
- TOP2A (DNA topoisomerase II alpha)
- YWHAB (tyrosine 3-monooxygenase/tryptophan 5-monooxygenase activation protein beta)
- ZNF821 (zinc finger protein 821)
- ZNF91 (zinc finger protein 91)
- ZSCAN5A (zinc finger and SCAN domain containing 5A)
- ZSWIM1 (zinc finger SWIM-type containing 1)
